Organism: Homo sapiens
Source: Harmonizome dataset CMAP Signatures of Differentially Expressed Genes for Small Molecules
Set type: small molecule perturbation
Association: gene-small molecule associations by differential expression of gene following small molecule perturbation
Measurement: gene expression by microarray

Increased expression (98):
- JHY (junctional cadherin complex regulator)
- DGKA (diacylglycerol kinase alpha)
- INSR (insulin receptor)
- PRB1 (proline rich protein BstNI subfamily 1)
- HIGD2A (HIG1 hypoxia inducible domain family member 2A)
- FBXO22 (F-box protein 22)
- DNAI2 (dynein axonemal intermediate chain 2)
- ZNF407 (zinc finger protein 407)
- AFF2 (ALF transcription elongation factor 2)
- ZNF440 (zinc finger protein 440)
- GIT1 (GIT ArfGAP 1)
- BORCS6 (BLOC-1 related complex subunit 6)
- SLC19A1 (solute carrier family 19 member 1)
- ATP8A1 (ATPase phospholipid transporting 8A1)
- ACAD10 (acyl-CoA dehydrogenase family member 10)
- ITGB3 (integrin subunit beta 3)
- PPP1R37 (protein phosphatase 1 regulatory subunit 37)
- ST8SIA4 (ST8 alpha-N-acetyl-neuraminide alpha-2,8-sialyltransferase 4)
- SMPD2 (sphingomyelin phosphodiesterase 2)
- RGS12 (regulator of G protein signaling 12)
- FOXD3 (forkhead box D3)
- SEMA3F (semaphorin 3F)
- PRB4 (proline rich protein BstNI subfamily 4)
- KYNU (kynureninase)
- RNF126P1 (ring finger protein 126 pseudogene 1)
- RAB6B (RAB6B, member RAS oncogene family)
- NF1 (neurofibromin 1)
- TMOD1 (tropomodulin 1)
- MBD2 (methyl-CpG binding domain protein 2)
- PCM1 (pericentriolar material 1)
- SPRR1A (small proline rich protein 1A)
- DBP (D-box binding PAR bZIP transcription factor)
- OAS1 (2'-5'-oligoadenylate synthetase 1)
- PDLIM3 (PDZ and LIM domain 3)
- GUCY1A2 (guanylate cyclase 1 soluble subunit alpha 2)
- TSSK2 (testis specific serine kinase 2)
- RAB31 (RAB31, member RAS oncogene family)
- OTOF (otoferlin)
- COL14A1 (collagen type XIV alpha 1 chain)
- KSR1 (kinase suppressor of ras 1)
- AGAP2 (ArfGAP with GTPase domain, ankyrin repeat and PH domain 2)
- PML (PML nuclear body scaffold)
- RPL23AP32 (ribosomal protein L23a pseudogene 32)
- RPH3AL (rabphilin 3A like (without C2 domains))
- TRAPPC13 (trafficking protein particle complex subunit 13)
- RIN3 (Ras and Rab interactor 3)
- DGCR5 (DiGeorge syndrome critical region gene 5)
- PIK3R1 (phosphoinositide-3-kinase regulatory subunit 1)
- SNAPC5 (small nuclear RNA activating complex polypeptide 5)
- ALDH6A1 (aldehyde dehydrogenase 6 family member A1)
- EIF4G2 (eukaryotic translation initiation factor 4 gamma 2)
- CDC14A (cell division cycle 14A)
- CYBRD1 (cytochrome b reductase 1)
- SLC25A21 (solute carrier family 25 member 21)
- FCAR (Fc alpha receptor)
- VAC14 (VAC14 component of PIKFYVE complex)
- PDE4DIP (phosphodiesterase 4D interacting protein)
- ELOVL5 (ELOVL fatty acid elongase 5)
- BCL6 (BCL6 transcription repressor)
- MLXIP (MLX interacting protein)
- HEG1 (heart development protein with EGF like domains 1)
- HAPLN1 (hyaluronan and proteoglycan link protein 1)
- GPR75 (G protein-coupled receptor 75)
- GRM1 (glutamate metabotropic receptor 1)
- LILRB3 (leukocyte immunoglobulin like receptor B3)
- HMGN5 (high mobility group nucleosome binding domain 5)
- NF2 (NF2, moesin-ezrin-radixin like (MERLIN) tumor suppressor)
- LTC4S (leukotriene C4 synthase)
- TCL6 (T cell leukemia/lymphoma 6)
- RPL18 (ribosomal protein L18)
- SNTB2 (syntrophin beta 2)
- STRN3 (striatin 3)
- ARTN (artemin)
- RAI2 (retinoic acid induced 2)
- CA5B (carbonic anhydrase 5B)
- ITGA2B (integrin subunit alpha 2b)
- CC2D1A (coiled-coil and C2 domain containing 1A)
- ATG10 (autophagy related 10)
- THY1 (Thy-1 cell surface antigen)
- FUZ (fuzzy planar cell polarity protein)
- ARHGEF10 (Rho guanine nucleotide exchange factor 10)
- POLR1F (RNA polymerase I subunit F)
- MAZ (MYC associated zinc finger protein)
- BAZ2B (bromodomain adjacent to zinc finger domain 2B)
- EXO5 (exonuclease 5)
- AMBN (ameloblastin)
- ITGAL (integrin subunit alpha L)
- PAPOLB (poly(A) polymerase beta)
- HOXD1 (homeobox D1)
- CRH (corticotropin releasing hormone)
- GAGE1 (G antigen 1)
- RIF1 (replication timing regulatory factor 1)
- LGALS9 (galectin 9)
- CBL (Cbl proto-oncogene)
- PDE4B (phosphodiesterase 4B)
- NUP214 (nucleoporin 214)
- TLR4 (toll like receptor 4)
- FLJ11292

Decreased expression (95):
SAYSD1 CCNA1 PPP4R3B LOC100127972 RAPSN PALMD GMPR OR1G1 PEX26 NME3 RIN1 AFAP1 PRSS8 MAST3 PHKG2 DDX60 RELB CNTLN FBXO2 PCOLCE LMNB1 CNR2 LOC202181 PRPH ZNF273
STAG3 FILIP1L ZFP30 FBXW7 SCAI FUT1 TSPAN2 RGS17 TRAPPC14 C22orf46P PLEKHB1 DCAF4 GRAMD1C KBTBD11 ZC3H12A ABCG2 LOC100129648 LOC257152 MRNIP ACADSB MAGEF1 ANKRD2 CLCN2 ZNF721 WDR19
ME3 GSTA3 GPR3 XYLT2 H2AC14 CLDN15 EVPL H2AC18 ABHD17B SMR3A CEP112 HRH2 NOL12 AMT PPFIA4 TRIM58 MMP2 KDM5C STAG3L4 DEF6 TBX19 WDR91 EMSY PODXL2 DENND2B
SOX30 TGFB3 TMEM242 MRPL41 NCS1 LY6D TMEM53 CGA BAG4 TESK1 DDX6 PER3 OPLAH EPN3 RHBDF2 NPFFR1 WDR76 FAM110B ZSCAN26 USP5

Set: N-acetyl-L-leucine-4622
